Organism: Homo sapiens
Source: Enrichr library LINCS L1000 Chem Pert
Set type: genes differentially expressed after treatment with a drug or compound
Resource: https://clue.io/

Up-regulated or higher (113):
- ADAMTS1 (ADAM metallopeptidase with thrombospondin type 1 motif 1)
- ADH1B (alcohol dehydrogenase 1B (class I), beta polypeptide)
- AHNAK (AHNAK nucleoprotein)
- ANXA1 (annexin A1)
- AREG (amphiregulin)
- ARID5B (AT-rich interaction domain 5B)
- ATF3 (activating transcription factor 3)
- BHLHE40 (basic helix-loop-helix family member e40)
- BIRC2 (baculoviral IAP repeat containing 2)
- BIRC3 (baculoviral IAP repeat containing 3)
- BTG1 (BTG anti-proliferation factor 1)
- BTG2 (BTG anti-proliferation factor 2)
- CBLB (Cbl proto-oncogene B)
- CCL20 (C-C motif chemokine ligand 20)
- CCND2 (cyclin D2)
- CCNL1 (cyclin L1)
- CD44 (CD44 molecule (IN blood group))
- CDKN1A (cyclin dependent kinase inhibitor 1A)
- CELF2 (CUGBP Elav-like family member 2)
- CHIC2 (cysteine rich hydrophobic domain 2)
- CHRDL1 (chordin like 1)
- CITED2 (Cbp/p300 interacting transactivator with ED-rich tail 2)
- COL14A1 (collagen type XIV alpha 1 chain)
- CXCL8 (C-X-C motif chemokine ligand 8)
- CYTH1 (cytohesin 1)
- DDIT3 (DNA damage inducible transcript 3)
- DDX10 (DEAD-box helicase 10)
- DNAJB9 (DnaJ heat shock protein family (Hsp40) member B9)
- DSP (desmoplakin)
- DUSP10 (dual specificity phosphatase 10)
- DUSP6 (dual specificity phosphatase 6)
- EGR1 (early growth response 1)
- EGR2 (early growth response 2)
- EGR3 (early growth response 3)
- ERBB4 (erb-b2 receptor tyrosine kinase 4)
- F3 (coagulation factor III, tissue factor)
- FOSB (FosB proto-oncogene, AP-1 transcription factor subunit)
- FOSL1 (FOS like 1, AP-1 transcription factor subunit)
- FOXO3 (forkhead box O3)
- G0S2 (G0/G1 switch 2)
- GABARAPL1 (GABA type A receptor associated protein like 1)
- GADD45A (growth arrest and DNA damage inducible alpha)
- GADD45B (growth arrest and DNA damage inducible beta)
- GEM (GTP binding protein overexpressed in skeletal muscle)
- GPC3 (glypican 3)
- GPER1 (G protein-coupled estrogen receptor 1)
- GPX3 (glutathione peroxidase 3)
- HBEGF (heparin binding EGF like growth factor)
- HES1 (hes family bHLH transcription factor 1)
- ID4 (inhibitor of DNA binding 4)
- IER2 (immediate early response 2)
- IER3 (immediate early response 3)
- IFRD1 (interferon related developmental regulator 1)
- IL1B (interleukin 1 beta)
- IL6 (interleukin 6)
- IRF1 (interferon regulatory factor 1)
- ITGA6 (integrin subunit alpha 6)
- ITM2A (integral membrane protein 2A)
- JAG1 (jagged canonical Notch ligand 1)
- JUN (Jun proto-oncogene, AP-1 transcription factor subunit)
- KLF10 (KLF transcription factor 10)
- KLF2 (KLF transcription factor 2)
- KLF6 (KLF transcription factor 6)
- KLHL21 (kelch like family member 21)
- KRT14 (keratin 14)
- LIF (LIF interleukin 6 family cytokine)
- LTF (lactotransferrin)
- MAFB (MAF bZIP transcription factor B)
- MAFF (MAF bZIP transcription factor F)
- MIR22HG (MIR22 host gene)
- MYB (MYB proto-oncogene, transcription factor)
- MYO5C (myosin VC)
- NFIL3 (nuclear factor, interleukin 3 regulated)
- NOX4 (NADPH oxidase 4)
- NR4A1 (nuclear receptor subfamily 4 group A member 1)
- NR4A2 (nuclear receptor subfamily 4 group A member 2)
- NR4A3 (nuclear receptor subfamily 4 group A member 3)
- NRIP1 (nuclear receptor interacting protein 1)
- PHLDA1 (pleckstrin homology like domain family A member 1)
- PHLDA2 (pleckstrin homology like domain family A member 2)
- PLA2G2A (phospholipase A2 group IIA)
- PMAIP1 (phorbol-12-myristate-13-acetate-induced protein 1)
- PPP1R15A (protein phosphatase 1 regulatory subunit 15A)
- PTGS2 (prostaglandin-endoperoxide synthase 2)
- RBP4 (retinol binding protein 4)
- RNASE4 (ribonuclease A family member 4)
- RND3 (Rho family GTPase 3)
- SC5D (sterol-C5-desaturase)
- SCYL3 (SCY1 like pseudokinase 3)
- SEMA3C (semaphorin 3C)
- SERPINA3 (serpin family A member 3)
- SLC19A2 (solute carrier family 19 member 2)
- SLC31A2 (solute carrier family 31 member 2)
- SLC38A2 (solute carrier family 38 member 2)
- SNHG32 (small nucleolar RNA host gene 32)
- SOD2 (superoxide dismutase 2)
- SORBS1 (sorbin and SH3 domain containing 1)
- SOX9 (SRY-box transcription factor 9)
- TFPI2 (tissue factor pathway inhibitor 2)
- TGIF1 (TGFB induced factor homeobox 1)
- THBD (thrombomodulin)
- TICAM1 (TIR domain containing adaptor molecule 1)
- TIPARP (TCDD inducible poly(ADP-ribose) polymerase)
- TNFAIP3 (TNF alpha induced protein 3)
- TOX3 (TOX high mobility group box family member 3)
- TSC22D3 (TSC22 domain family member 3)
- TUFT1 (tuftelin 1)
- TUT7 (terminal uridylyl transferase 7)
- TXNIP (thioredoxin interacting protein)
- ZBTB18 (zinc finger and BTB domain containing 18)
- ZFP36 (ZFP36 zinc finger CCCH-type)
- ZNF140 (zinc finger protein 140)
- ZNF274 (zinc finger protein 274)

Down-regulated or lower (58):
- CAST (calpastatin)
- MXRA7 (matrix remodeling associated 7)
- LY6E (lymphocyte antigen 6 family member E)
- SERPINB3 (serpin family B member 3)
- DDIT4 (DNA damage inducible transcript 4)
- CA12 (carbonic anhydrase 12)
- SPINK2 (serine peptidase inhibitor Kazal type 2)
- SPP1 (secreted phosphoprotein 1)
- HOXA5 (homeobox A5)
- IGFBP2 (insulin like growth factor binding protein 2)
- LPCAT1 (lysophosphatidylcholine acyltransferase 1)
- SORBS3 (sorbin and SH3 domain containing 3)
- GALNT1 (polypeptide N-acetylgalactosaminyltransferase 1)
- MAP7 (microtubule associated protein 7)
- GJA1 (gap junction protein alpha 1)
- HOXB7 (homeobox B7)
- PDLIM2 (PDZ and LIM domain 2)
- BGN (biglycan)
- CNDP2 (carnosine dipeptidase 2)
- TGFB1 (transforming growth factor beta 1)
- TMEM14A (transmembrane protein 14A)
- PSCA (prostate stem cell antigen)
- ENO1 (enolase 1)
- CEACAM5 (CEA cell adhesion molecule 5)
- PON2 (paraoxonase 2)
- DHCR24 (24-dehydrocholesterol reductase)
- KRT13 (keratin 13)
- DHRS11 (dehydrogenase/reductase 11)
- AKR7A2 (aldo-keto reductase family 7 member A2)
- CP (ceruloplasmin)
- LAPTM4B (lysosomal protein transmembrane 4 beta)
- BCHE (butyrylcholinesterase)
- OLFM4 (olfactomedin 4)
- LAPTM5 (lysosomal protein transmembrane 5)
- MAGEA3 (MAGE family member A3)
- GSTA1 (glutathione S-transferase alpha 1)
- SEL1L3 (SEL1L family member 3)
- PFN2 (profilin 2)
- CEACAM6 (CEA cell adhesion molecule 6)
- FABP5 (fatty acid binding protein 5)
- PNMA2 (PNMA family member 2)
- CAPZB (capping actin protein of muscle Z-line subunit beta)
- PIK3R4 (phosphoinositide-3-kinase regulatory subunit 4)
- ENPP2 (ectonucleotide pyrophosphatase/phosphodiesterase 2)
- PRAME (PRAME nuclear receptor transcriptional regulator)
- SDC1 (syndecan 1)
- TPBG (trophoblast glycoprotein)
- NT5DC2 (5'-nucleotidase domain containing 2)
- CRABP2 (cellular retinoic acid binding protein 2)
- AKR1B10 (aldo-keto reductase family 1 member B10)
- HPGD (15-hydroxyprostaglandin dehydrogenase)
- GPI (glucose-6-phosphate isomerase)
- PXDN (peroxidasin)
- PEG10 (paternally expressed 10)
- NETO2 (neuropilin and tolloid like 2)
- MAGEA6 (MAGE family member A6)
- NR2F6 (nuclear receptor subfamily 2 group F member 6)
- LYPLA1 (lysophospholipase 1)

Gene list: LJP006 HME1 3H-QL-XII-47-0.37
